Organism: Homo sapiens
Source: Harmonizome dataset Tahoe Therapeutics Tahoe 100M Perturbation Atlas
Set type: drug perturbation
Association: gene-drug perturbation associations by differential expression of gene following drug perturbation
Measurement: gene expression by RNA-seq

Increased expression (100):
FNDC3B, LGR5, FAM13A, TENT5A, HELZ, GBE1, NFAT5, EEF1G, SPTBN1, EEF2, DST, ADGRG6, RBPJ, AKAP12, NFE2L1, TPST1, ARID5B, ZFC3H1, SOS1, MDM2, BIRC6, SCN9A, OGA, MBNL2, FKBP10,
CD55, TLE4, PHLDA1, PRPF8, MMAB, WDR45B, BNIP3, CNOT1, ADARB1, CDH10, SLC6A6, ANKRD17, FOXO3, P4HB, MON2, MMP2, CLTC, FMN1, CSNK1G1, MBD5, DSCAM, CCNL1, TAF1D, RPL4, ESYT2,
MEF2A, PGK1, PPP1R15B, HOOK2, WAC, TET2, SLITRK6, HIVEP2, CITED2, MAP3K1, NUP58, PFKFB4, CTNNA1, GNG2, PHF3, CCNY, SNX13, TENT4A, CD36, SETD5, NHS, TOB1, HIF1A, PRSS12, ASCC3,
YTHDC1, PDE3A, ZNF148, PAPOLA, TNKS, MAP1B, GNPDA1, AFDN, SH3BP5, LMAN1, PIK3C3, RAB30, ZNF292, BTAF1, SUCO, YEATS2, ADAMTS1, ABCA5, FNIP1, SEMA6A, EEF1A1, PJA2, AP3S1, PRKAR1A, SQSTM1

Decreased expression (100):
DDX1, IGF2, PTMA, NALF1, VIM, LSAMP, RPS6, NRG1, VCL, RPL35A, TPT1, RPL19, RPL23, TMSB10, THSD4, EXT1, COL1A1, NUCKS1, RBMS3, RPS19, RPS24, BCAS3, HSP90AB1, B2M, RPLP1,
RPL34, HSP90AA1, ACTG1, CRH, GAPDH, LINGO2, RPL37A, S100A9, RPS3, PRKCA, PTPRD, BPTF, RPL26, RPL38, TOMM20, RPL32, RPS23, EIF1, LRFN5, RPS8, H3-3B, RPL31, SOX4, HNRNPH1, RPL7A,
ZNF804A, BMPR2, IER3, RPS14, PRRC2C, HSP90B1, GNAS, RPL15, COL3A1, HNRNPA2B1, FTL, GPATCH8, RPS27A, KPNB1, RPS25, RPS12, PTPRG, TPM1, IFI16, CADM2, RPL36, RPL37, CAMK1D, KCNQ5, RPS17,
GATA3, STXBP5, RSL1D1, RPL36A, EIF4G3, RPS5, IMMP2L, DCAF7, RPS27, RPL9, RPS29, RACK1, ZSWIM6, RPL11, TBX2, EXOC4, SYT1, FOXP1, DDX5, CUX1, NAP1L1, ASPH, CPED1, GREM2, RPL13A

Set: Pimozide_CHP-212
Pimozide perturbation in CHP-212 cell line (Tahoe Therapeutics)
